Organism: Homo sapiens
Source: Harmonizome dataset Tahoe Therapeutics Tahoe 100M Perturbation Atlas
Set type: drug perturbation
Association: gene-drug perturbation associations by differential expression of gene following drug perturbation
Measurement: gene expression by RNA-seq

Increased expression (100):
PDE10A, TENM1, CENPF, TOP2A, SLC7A2, PEG10, SINHCAF, ZNF292, PCCA, REV3L, SASH1, NIPSNAP2, SMOC1, G2E3, RTN4, CALCA, NAMPT, MTMR7, XPO1, AFF1, CCDC88A, WDR45B, ERO1A, MIS18BP1, PCM1,
PLOD2, ELL2, NUF2, SLF1, RAD21, NUCKS1, MKI67, CDH12, PRKD1, PBX3, ARB2A, PHIP, CKAP5, NFIA, CDK8, ATP8B1, GPCPD1, PPME1, PGAP1, SMC4, NT5C3A, LIFR, NUP58, RNF19A, NCOR1,
SYT4, OGA, HMGN2, CHD7, ZDHHC20, FAM162A, TENT5A, SLC36A4, PNISR, SREK1, HP1BP3, TCF7L2, GRAMD4, MARCHF6, TTK, AKAP10, JAM3, DIAPH3, GAS2L3, TPD52, NUBPL, PCSK1, TOP2B, PTBP3, RNF145,
ANAPC5, PDS5B, PBK, KNL1, MTUS1, KDM3A, CDCA2, SMC3, MATR3, MT1X, FAT1, ANLN, SNAPC3, FCHSD2, RBM25, TBC1D5, EMSY, MAP4K5, BBX, USP3, ETV1, RB1CC1, DPYSL3, PIP4K2A, PDK4

Decreased expression (100):
NRG1, MCL1, NALF1, HSP90B1, GPC6, ADARB2, ACTG1, STC1, IGFBP5, KCNB2, RORA, MCTP1, TSHZ2, PTCHD4, SMYD3, SNTG1, STXBP5, ENO1, EGR1, ESRRG, RABGEF1, NBEA, IGFBP2, ZSWIM6, ZBTB20,
RIMS2, RPL37A, NKAIN2, SCG2, ERRFI1, HSPA5, GPC5, DOCK5, SETX, CPE, CAMK1D, CHGA, PITPNC1, EXT1, LINGO2, ASPH, INHBA, EYA2, CHGB, KIF26B, KLHL29, EFNA5, P4HB, GMDS, GBE1,
CACNA1A, ZFHX3, MYH9, MYCBP2, LRFN2, ST18, RPL37, CNKSR3, LCOR, NCKAP5, PRG2, COL22A1, SP100, NAV2, CANX, CRK, SCFD1, HM13, CDK13, CACNA1D, MYT1L, HOMER1, SIK3, GOLGB1, SQSTM1,
APP, PHLDA1, KCNMB3, TTC19, ISG15, ARIH1, ASIC2, GNG4, GDAP1, SDK1, RACK1, GRIK1, TMSB4X, SLC38A2, TOP1, RPL31, PALLD, SLC7A11, KCNJ6, CSNK1A1, MAP1B, ATF6, CALR, ARFGEF3, EPHA6

Gene set: Carbidopa (monohydrate)_SHP-77
Carbidopa (monohydrate) perturbation in SHP-77 cell line (Tahoe Therapeutics)
